Organism: Mus musculus
Source: Enrichr library RNAseq Automatic GEO Signatures Mouse
Set type: genes differentially expressed between conditions of a GEO RNA-seq study

Up-regulated or higher (250):
Gpr84, Ihh, Hoxb6, Ces2h, Prune1, Dazap1, 2200002D01Rik, Cyth1, Lingo4, Mup9, Dnaaf9, Micu2, Rras, Slc66a2, Inppl1, Fyb2, Patl2, Ccdc57, Radx, Trhde, Ddb2, Gm10163, Coxfa4l2, Cgn, Capza1,
Lhx6, Tkfc, Hey1, Kalrn, Atp6v1g1, Plekha7, Dab1, Zfp280b, Calm3, Ccdc68, Aadac, Fads3, Gse1, N4bp3, BC021767, Chst1, Fkbp4, Slc17a4, Fam171b, Fam149a, Phtf1, Cys1, Afap1l2, Gm13597, Otud1,
Mmp15, Tmem51, Pgm2l1, Capn1, Mid1ip1, Myo15b, Acy3, S1pr2, Scd3, Gm2602, Sult2b1, Lrp3, Des, Mtbp, Ints11, Alpl, Adh6-ps1, Slc36a1, Speg, Dgkz, Mss51, Rgs8, Mup2, Lzts2, Ifrd2,
Large1, Josd2, Hhex, Wdr54, Cblc, Ssc5d, Tent4a, Inpp5j, Anks4b, Rps3a1, Dtx4, Ptgfr, Hmgn2-ps, Lox, Slco1a8, Shisa2, Eln, Mup-ps4, Irak2, Nhlrc3, Hcn3, Selenbp2, Tmem267, Ephb1, Nectin4,
Cep170b, Gng10, Amdhd2, Gm2a, Ttyh2, D030056L22Rik, Col1a1, Slco5a1, H2-M2, Aplp1, Cdc42ep1, Tax1bp3, Nr2c1, Gjc2, Mmp12, Drc1, Hapln1, Plac9, Dapk2, Gja5, Klf3, Atp7b, Ncbp2, Cdcp1, Palmd,
Zfp1009, E2f2, Slc26a6, Zmynd8, Phldb3, Itga10, Syt1, Tnfsfm13, Gm10182, Chid1, 1700010I14Rik, Il17rb, Gm18776, Rtkn, Krt23, Rbp7, Gm10705, Pcdhgb6, Wfdc3, Cpz, Cyp2a4, Alox8, Slc25a44, 2900026A02Rik, Alad,
Tuba1b, Btg3, Rhebl1, Iffo2, Col1a2, Epop, Gm18180, Ajuba, CAAA01147332.1, Marveld1, Sesn3, Ptgr1, Fam20c, Tmem237, Gm4787, Dusp9, Pou2af3, Gm28042, Dhrsx, Mef2d, Nat8f4, Tubb2b, Anxa9, Sbk1, Pdgfrb,
Slc51b, Hsd17b12, Gabbr2, Angptl8, GM21967, Fgd1, Gm13835, Cphx1, Ift122, Lcn12, Anxa5, Tmem54, Septin9, Smpd3, Adamtsl5, Tuba1c, Arsa, Chst13, P2rx5, Sema3g, Tbcel, Per2, Niban3, Sacs, Alg14,
Clip3, Zfp276, Bbs7, G6pc1, Nr0b2, Fhip2a, Ehd2, Itgax, Txnl4a, Tnfaip2, Fubp1, Spata2l, Zfp426, Mov10, Klf16, Mycl, Spire2, 4833439L19Rik, Tlcd5, Gapdh-ps16, Brca1, Foxa1, Trim40, Phlda2, Aplnr,
Apol7c, Pkp1, Fnip2, Tinag, Cpm, Slc24a3, Kifc3, Gm43498, Slc10a5, Gm17430, Sipa1l1, Il11ra1, Dqx1, Ddah1, Cand2, Mup1, Hdhd3, Nfe2l2, Frrs1, Ppp1r10, Elovl1, Pklr, Cspg4, Mcub, Rreb1

Down-regulated or lower (250):
A530064D06RIK, Abcc1, Ackr2, Ackr5, Acnat2, Acp3, Adam23, Adcyap1r1, Adgrf5, Adgrg3, Amd2, Apcs, Aqp1, Arhgap45, Arhgef26, Arid5a, Arl4a, Arrdc3, Asb14, Asb4, Atg14, B2m, B3galnt1, B3galt1, B4galt1,
Bcl11b, Bcl2l15, Bcl3, Blk, Bmp2, Btla, C030005K15Rik, C1qtnf1, Cadps2, Capn8, Capza1-ps1, Ccno, Cd1d2, Cd2, Cd3g, Cd55, Cd55b, Cd6, Cd79a, Cdo1, Ceacam2, Cep162, Cerkl, Cfhr2, Cfhr3,
Cfhr4, Cidea, Cish, Clec1b, Clec4g, Cntnap5a, Col13a1, Col20a1, Colec10, Cracd, Ctla2b, Cxcl1, Cxcr3, Cxcr6, Cyp2b9, Cyp3a44, Cyp4b1, Dcxr, Dnah11, Dnah17, Dnah2, Dnajb5, Dnase1l3, Ecm1, Lbp,
Ell, Erp27, F8, Fbxl17, Fcgr2b, Fkbp5, Flt4, Fmo2, Fpr2, Gadd45g, Gdpd3, Ggh, Gimap3, Gimap6, Gja4, GM10025, Gm10036, Gm12918, Gm14288, Gm14305, Gm14308, Gm14667, Gm15502, Gm15653, GM15662,
Gm17085, Gm20449, Gm21985, Gm37515, Gm44578, Gm6493, Gm7332, Gm7666, Gm8893, Gmfg, Gmps, Gng7, Gp1ba, Gpcpd1, Gpr26, Gzmb, H2-K1, H2af-ps2, Hddc2, Hecw2, Hhipl1, Hoxc8, Hsd17b10, Ifi44l, Ighm,
Ikzf3, Il18r1, Il1a, Il2rb, Iqcb1, Iqch, Irag2, Itga7, Itgb3, Klb, Kyat3, Lgi3, Lpgat1, Lrfn4, Map3k6, Map3k8, Mat1a, Pcm1, Mdm4-ps, Metap1d, Mlxip, Mmp8, Mmp9, Moxd1, Mrc1,
Mrpl48-ps, Ms4a1, Mst1r, mt-Nd1, mt-Nd5, mt-Nd6, Mt1, Mt2, Mup14, Mup18, Mup19, Mup8, Mylip, Naga, Narf, Ncald, Ndufa12-ps, Nfil3, Nfkbiz, Oit3, Pcolce2, Pim1, Pim3, Pkd1l3, Plcb4,
Plppr1, Plxnc1, Pnrc1, Porcn, Pou2f2, Ppm1k, Ppm1l, Prkcg, Prlr, Prune2, Psg25, Ptbp2, Pxmp2, Qpct, Qsox1, Rab27a, Rarres1, Rasd1, Retnlg, Retreg1, Rassf4, Rnd1, Rnf217, Rps3a2, Rps3a3,
Rps8, S100a8, S100a9, Sbno2, Sdc4, Sell, Serinc2, Serpina11, Serpina3c, Serpina3g, Serpinb8, Siglech, Slamf1, Slc14a1, Slc2a1, Slc37a1, Slc41a1, Smim1, Snrpn, Sntg2, Socs2, Socs3, Sp8, St6galnac3, Stab2,
Sult5a1, Tapt1, Tarm1, Tbx5, Tcn2, Tenm1, Tifa, Timd4, Tmem132e, Tmem204, Tnip2, Tox, Trac, Trdmt1, Trim30b, Tshb, Vipr1, Wdr17, Wdr45b, Whrn, Xlr4b, Zfp1, Zfp292, Zfp36l1, Zfp97

Gene list: Investigating Gli1 Sulf2-Potentiated Tumorigenesis GSE139374 1
Study: GSE139374
